Organism: Homo sapiens
Source: Harmonizome dataset LINCS L1000 CMAP Signatures of Differentially Expressed Genes for Small Molecules
Set type: small molecule perturbation
Association: gene-small molecule associations by differential expression of gene following small molecule perturbation
Measurement: gene expression by L1000 assay

Increased expression (97):
- CPE (carboxypeptidase E)
- CD320 (CD320 molecule)
- SRPRA (SRP receptor subunit alpha)
- ID4 (inhibitor of DNA binding 4)
- NMU (neuromedin U)
- GOLGA8A (golgin A8 family member A)
- ITGB2 (integrin subunit beta 2)
- LYZ (lysozyme)
- HP (haptoglobin)
- GOLT1B (golgi transport 1B)
- COL1A1 (collagen type I alpha 1 chain)
- MEF2C (myocyte enhancer factor 2C)
- LRP8 (LDL receptor related protein 8)
- ASPN (asporin)
- TGFB1I1 (transforming growth factor beta 1 induced transcript 1)
- TNIK (TRAF2 and NCK interacting kinase)
- TYROBP (transmembrane immune signaling adaptor TYROBP)
- PDZD2 (PDZ domain containing 2)
- RPS4Y1 (ribosomal protein S4 Y-linked 1)
- ADGRL3 (adhesion G protein-coupled receptor L3)
- P4HA2 (prolyl 4-hydroxylase subunit alpha 2)
- ENO2 (enolase 2)
- COL1A2 (collagen type I alpha 2 chain)
- F13A1 (coagulation factor XIII A chain)
- 1060P11.3
- FILIP1L (filamin A interacting protein 1 like)
- SNX11 (sorting nexin 11)
- THBS4 (thrombospondin 4)
- TCFL5 (transcription factor like 5)
- ZNF91 (zinc finger protein 91)
- DUSP2 (dual specificity phosphatase 2)
- BMP2 (bone morphogenetic protein 2)
- TNC (tenascin C)
- STC1 (stanniocalcin 1)
- PTN (pleiotrophin)
- GOLGA8B (golgin A8 family member B)
- ANKRD36B (ankyrin repeat domain 36B)
- COL3A1 (collagen type III alpha 1 chain)
- NELL2 (neural EGFL like 2)
- BCL2A1 (BCL2 related protein A1)
- GLUL (glutamate-ammonia ligase)
- AAMDC (adipogenesis associated Mth938 domain containing)
- MXRA5 (matrix remodeling associated 5)
- MCOLN1 (mucolipin TRP cation channel 1)
- PEG3 (paternally expressed 3)
- JMJD6 (jumonji domain containing 6, arginine demethylase and lysine hydroxylase)
- STK38L (serine/threonine kinase 38 like)
- COL5A2 (collagen type V alpha 2 chain)
- PGGHG (protein-glucosylgalactosylhydroxylysine glucosidase)
- PHYH (phytanoyl-CoA 2-hydroxylase)
- ROBO1 (roundabout guidance receptor 1)
- SAMD4A (sterile alpha motif domain containing 4A)
- SERPINB2 (serpin family B member 2)
- CHN1 (chimerin 1)
- NREP (neuronal regeneration related protein)
- ARMCX1 (armadillo repeat containing X-linked 1)
- TREM1 (triggering receptor expressed on myeloid cells 1)
- GUCY1B1 (guanylate cyclase 1 soluble subunit beta 1)
- AGT (angiotensinogen)
- G0S2 (G0/G1 switch 2)
- ACSS3 (acyl-CoA synthetase short chain family member 3)
- SELENOP (selenoprotein P)
- NRN1 (neuritin 1)
- CHI3L1 (chitinase 3 like 1)
- MXRA7 (matrix remodeling associated 7)
- SERPINA1 (serpin family A member 1)
- LMO3 (LIM domain only 3)
- INSR (insulin receptor)
- AMPH (amphiphysin)
- MLLT11 (MLLT11 transcription factor 7 cofactor)
- IGFBP3 (insulin like growth factor binding protein 3)
- DUSP6 (dual specificity phosphatase 6)
- MAFB (MAF bZIP transcription factor B)
- C5AR1 (complement C5a receptor 1)
- CXCL8 (C-X-C motif chemokine ligand 8)
- COX7A1 (cytochrome c oxidase subunit 7A1)
- MMP9 (matrix metallopeptidase 9)
- KLF10 (KLF transcription factor 10)
- TM7SF2 (transmembrane 7 superfamily member 2)
- VEGFA (vascular endothelial growth factor A)
- GPNMB (glycoprotein nmb)
- PLVAP (plasmalemma vesicle associated protein)
- GALNT6 (polypeptide N-acetylgalactosaminyltransferase 6)
- TMEM259 (transmembrane protein 259)
- FCER1G (Fc epsilon receptor Ig)
- CCL20 (C-C motif chemokine ligand 20)
- CCN2 (cellular communication network factor 2)
- TRA2A (transformer 2 alpha homolog)
- GLRX (glutaredoxin)
- SLC1A3 (solute carrier family 1 member 3)
- IFRD2 (interferon related developmental regulator 2)
- RBP1 (retinol binding protein 1)
- RBP4 (retinol binding protein 4)
- SERPINF1 (serpin family F member 1)
- TF (transferrin)
- CD177 (CD177 molecule)
- SDC2 (syndecan 2)

Decreased expression (74):
- ADAM10 (ADAM metallopeptidase domain 10)
- ADGRG6 (adhesion G protein-coupled receptor G6)
- AKR1B10 (aldo-keto reductase family 1 member B10)
- ALCAM (activated leukocyte cell adhesion molecule)
- ALDH1A3 (aldehyde dehydrogenase 1 family member A3)
- ANXA7 (annexin A7)
- ARHGAP29 (Rho GTPase activating protein 29)
- ARNT2 (aryl hydrocarbon receptor nuclear translocator 2)
- ATMIN (ATM interactor)
- B4GALT5 (beta-1,4-galactosyltransferase 5)
- BICC1 (BicC family RNA binding protein 1)
- BST2 (bone marrow stromal cell antigen 2)
- CAB39 (calcium binding protein 39)
- CBR3 (carbonyl reductase 3)
- CCNA2 (cyclin A2)
- CD24 (CD24 molecule)
- CDH1 (cadherin 1)
- CDK19 (cyclin dependent kinase 19)
- CENPF (centromere protein F)
- CLTA (clathrin light chain A)
- CLTC (clathrin heavy chain)
- COTL1 (coactosin like F-actin binding protein 1)
- CRYBG1 (crystallin beta-gamma domain containing 1)
- CSE1L (chromosome segregation 1 like)
- CXCL12 (C-X-C motif chemokine ligand 12)
- CYB561 (cytochrome b561)
- CYP1B1 (cytochrome P450 family 1 subfamily B member 1)
- DHCR24 (24-dehydrocholesterol reductase)
- ELF3 (E74 like ETS transcription factor 3)
- EPRS1 (glutamyl-prolyl-tRNA synthetase 1)
- FGFR2 (fibroblast growth factor receptor 2)
- FGFR3 (fibroblast growth factor receptor 3)
- FOXO3 (forkhead box O3)
- G6PD (glucose-6-phosphate dehydrogenase)
- GALC (galactosylceramidase)
- GPX2 (glutathione peroxidase 2)
- HOXB7 (homeobox B7)
- HSP90AA1 (heat shock protein 90 alpha family class A member 1)
- IDH1 (isocitrate dehydrogenase (NADP(+)) 1)
- IGFBP4 (insulin like growth factor binding protein 4)
- KARS1 (lysyl-tRNA synthetase 1)
- KAZN (kazrin, periplakin interacting protein)
- LAPTM4B (lysosomal protein transmembrane 4 beta)
- LBR (lamin B receptor)
- LOC100505650
- LXN (latexin)
- LY6E (lymphocyte antigen 6 family member E)
- MAGEA3 (MAGE family member A3)
- MAGEA6 (MAGE family member A6)
- MMP7 (matrix metallopeptidase 7)
- MSMB (microseminoprotein beta)
- NOTCH2 (notch receptor 2)
- NR2F6 (nuclear receptor subfamily 2 group F member 6)
- PLA2G4A (phospholipase A2 group IVA)
- PRDX1 (peroxiredoxin 1)
- PROM1 (prominin 1)
- PSMB8 (proteasome 20S subunit beta 8)
- RARRES1 (retinoic acid receptor responder 1)
- RIPK4 (receptor interacting serine/threonine kinase 4)
- S100A7 (S100 calcium binding protein A7)
- SDHC (succinate dehydrogenase complex subunit C)
- SLPI (secretory leukocyte peptidase inhibitor)
- SOX9 (SRY-box transcription factor 9)
- TACSTD2 (tumor associated calcium signal transducer 2)
- TBL1XR1 (TBL1X/Y related 1)
- TMBIM6 (transmembrane BAX inhibitor motif containing 6)
- TOMM34 (translocase of outer mitochondrial membrane 34)
- TOP2A (DNA topoisomerase II alpha)
- TXNRD1 (thioredoxin reductase 1)
- USP22 (ubiquitin specific peptidase 22)
- VCP (valosin containing protein)
- VGLL1 (vestigial like family member 1)
- YWHAB (tyrosine 3-monooxygenase/tryptophan 5-monooxygenase activation protein beta)
- YWHAQ (tyrosine 3-monooxygenase/tryptophan 5-monooxygenase activation protein theta)

Gene list: BRD-A24396574_celastrol_BT20_24_h_10_um
